Set: ellipticine-1765
Species: Homo sapiens
Database: Harmonizome dataset CMAP Signatures of Differentially Expressed Genes for Small Molecules
Set type: small molecule perturbation
Association: gene-small molecule associations by differential expression of gene following small molecule perturbation
Measurement: gene expression by microarray

Increased expression (99):
- FZD7 (frizzled class receptor 7)
- CHCHD7 (coiled-coil-helix-coiled-coil-helix domain containing 7)
- DNAJB4 (DnaJ heat shock protein family (Hsp40) member B4)
- KBTBD4 (kelch repeat and BTB domain containing 4)
- LMNA (lamin A/C)
- MED6 (mediator complex subunit 6)
- ZC2HC1A (zinc finger C2HC-type containing 1A)
- SFTPB (surfactant protein B)
- SUPT6H (SPT6 homolog, histone chaperone and transcription elongation factor)
- ZNF432 (zinc finger protein 432)
- AMIGO2 (adhesion molecule with Ig like domain 2)
- EGLN1 (egl-9 family hypoxia inducible factor 1)
- HSBP1 (heat shock factor binding protein 1)
- NPTXR (neuronal pentraxin receptor)
- DCAF6 (DDB1 and CUL4 associated factor 6)
- BMI1 (BMI1 proto-oncogene, polycomb ring finger)
- ZBTB11 (zinc finger and BTB domain containing 11)
- CERT1 (ceramide transporter 1)
- HBS1L (HBS1 like translational GTPase)
- CRY1 (cryptochrome circadian regulator 1)
- HEXIM1 (HEXIM P-TEFb complex subunit 1)
- PISD (phosphatidylserine decarboxylase)
- NINJ2 (ninjurin 2)
- MLLT11 (MLLT11 transcription factor 7 cofactor)
- HBEGF (heparin binding EGF like growth factor)
- CYLD (CYLD lysine 63 deubiquitinase)
- PTX3 (pentraxin 3)
- TCF4 (transcription factor 4)
- BSCL2 (BSCL2 lipid droplet biogenesis associated, seipin)
- HNRNPH3 (heterogeneous nuclear ribonucleoprotein H3)
- N4BP2L2 (NEDD4 binding protein 2 like 2)
- HSPA14 (heat shock protein family A (Hsp70) member 14)
- NAT1 (N-acetyltransferase 1)
- BAG3 (BAG cochaperone 3)
- DNAJC3 (DnaJ heat shock protein family (Hsp40) member C3)
- ZBTB18 (zinc finger and BTB domain containing 18)
- UGDH (UDP-glucose 6-dehydrogenase)
- TUBA4B (tubulin alpha 4b)
- HIVEP1 (HIVEP zinc finger 1)
- ITGB5 (integrin subunit beta 5)
- MPV17 (mitochondrial inner membrane protein MPV17)
- OAT (ornithine aminotransferase)
- TOB1 (transducer of ERBB2, 1)
- SGK1 (serum/glucocorticoid regulated kinase 1)
- CD2AP (CD2 associated protein)
- TRAPPC10 (trafficking protein particle complex subunit 10)
- ATP1B1 (ATPase Na+/K+ transporting subunit beta 1)
- CHMP2B (charged multivesicular body protein 2B)
- ST20 (suppressor of tumorigenicity 20)
- RBBP6 (RB binding protein 6, ubiquitin ligase)
- PRP4K (pre-mRNA processing factor kinase PRP4K)
- CWF19L1 (CWF19 like cell cycle control factor 1)
- NR4A2 (nuclear receptor subfamily 4 group A member 2)
- YPEL5 (yippee like 5)
- WASF1 (WASP family member 1)
- CLP1 (cleavage factor polyribonucleotide kinase subunit 1)
- SNAPC1 (small nuclear RNA activating complex polypeptide 1)
- EOGT (EGF domain specific O-linked N-acetylglucosamine transferase)
- IFITM3 (interferon induced transmembrane protein 3)
- EGR2 (early growth response 2)
- NCOA3 (nuclear receptor coactivator 3)
- MSANTD2 (Myb/SANT DNA binding domain containing 2)
- GCH1 (GTP cyclohydrolase 1)
- MAGED2 (MAGE family member D2)
- GOLT1B (golgi transport 1B)
- APPBP2 (amyloid beta precursor protein binding protein 2)
- POLR2A (RNA polymerase II subunit A)
- NFYB (nuclear transcription factor Y subunit beta)
- DNAJB6 (DnaJ heat shock protein family (Hsp40) member B6)
- EMC8 (ER membrane protein complex subunit 8)
- TAF5 (TATA-box binding protein associated factor 5)
- H3-3B (H3.3 histone B)
- RSRP1 (arginine and serine rich protein 1)
- CLDN15 (claudin 15)
- ABAT (4-aminobutyrate aminotransferase)
- OSTM1 (osteoclastogenesis associated transmembrane protein 1)
- ZNF451 (zinc finger protein 451)
- PSMB6 (proteasome 20S subunit beta 6)
- DYRK2 (dual specificity tyrosine phosphorylation regulated kinase 2)
- CEL (carboxyl ester lipase)
- NR4A3 (nuclear receptor subfamily 4 group A member 3)
- CHRNB2 (cholinergic receptor nicotinic beta 2 subunit)
- IFIH1 (interferon induced with helicase C domain 1)
- ZDHHC11 (zDHHC palmitoyltransferase 11)
- UBL5 (ubiquitin like 5)
- UBL3 (ubiquitin like 3)
- RSL1D1 (ribosomal L1 domain containing 1)
- SHQ1 (SHQ1, H/ACA ribonucleoprotein assembly factor)
- ALDH8A1 (aldehyde dehydrogenase 8 family member A1)
- PPP6C (protein phosphatase 6 catalytic subunit)
- NXF1 (nuclear RNA export factor 1)
- LSM1 (LSM1 homolog, mRNA degradation associated)
- PRDM2 (PR/SET domain 2)
- LAMTOR3 (late endosomal/lysosomal adaptor, MAPK and MTOR activator 3)
- POLR2K (RNA polymerase II, I and III subunit K)
- BAMBI (BMP and activin membrane bound inhibitor)
- PRG2 (proteoglycan 2, pro eosinophil major basic protein)
- TOP1 (DNA topoisomerase I)
- AP4S1 (adaptor related protein complex 4 subunit sigma 1)

Decreased expression (100):
- AARS1 (alanyl-tRNA synthetase 1)
- ABHD11 (abhydrolase domain containing 11)
- ADM (adrenomedullin)
- ADNP (activity dependent neuroprotector homeobox)
- AP3M2 (adaptor related protein complex 3 subunit mu 2)
- ATF4 (activating transcription factor 4)
- BAG1 (BAG cochaperone 1)
- BCKDK (branched chain keto acid dehydrogenase kinase)
- BCOR (BCL6 corepressor)
- CAMLG (calcium modulating ligand)
- CCL2 (C-C motif chemokine ligand 2)
- CCNL1 (cyclin L1)
- CD14 (CD14 molecule)
- CD83 (CD83 molecule)
- CDCA4 (cell division cycle associated 4)
- CEBPA (CCAAT enhancer binding protein alpha)
- CHAC1 (ChaC glutathione specific gamma-glutamylcyclotransferase 1)
- CHEK2 (checkpoint kinase 2)
- CLEC7A (C-type lectin domain containing 7A)
- COG2 (component of oligomeric golgi complex 2)
- CTH (cystathionine gamma-lyase)
- CXCL8 (C-X-C motif chemokine ligand 8)
- CYB5R1 (cytochrome b5 reductase 1)
- CYBC1 (cytochrome b-245 chaperone 1)
- CYREN (cell cycle regulator of NHEJ)
- DDIT4 (DNA damage inducible transcript 4)
- EAF2 (ELL associated factor 2)
- EIF4A2 (eukaryotic translation initiation factor 4A2)
- EMC2 (ER membrane protein complex subunit 2)
- EXOC3 (exocyst complex component 3)
- FARSA (phenylalanyl-tRNA synthetase subunit alpha)
- FCGR1BP (Fc gamma receptor Ib, pseudogene)
- FPGT (fucose-1-phosphate guanylyltransferase)
- GMIP (GEM interacting protein)
- GTPBP2 (GTP binding protein 2)
- H1-10 (H1.10 linker histone)
- HEATR3 (HEAT repeat containing 3)
- HERPUD1 (homocysteine inducible ER protein with ubiquitin like domain 1)
- HILPDA (hypoxia inducible lipid droplet associated)
- HMGCR (3-hydroxy-3-methylglutaryl-CoA reductase)
- IMP4 (IMP U3 small nucleolar ribonucleoprotein 4)
- KBTBD11 (kelch repeat and BTB domain containing 11)
- KIF11 (kinesin family member 11)
- KIF21B (kinesin family member 21B)
- LPAR6 (lysophosphatidic acid receptor 6)
- LRRC8D (leucine rich repeat containing 8 VRAC subunit D)
- LYL1 (LYL1 basic helix-loop-helix family member)
- LYSET (lysosomal enzyme trafficking factor)
- MAP7D1 (MAP7 domain containing 1)
- MGA (MAX dimerization protein MGA)
- MLST8 (MTOR associated protein MLST8)
- MSMO1 (methylsterol monooxygenase 1)
- MSRB1 (methionine sulfoxide reductase B1)
- MT1E (metallothionein 1E)
- MTHFD2 (methylenetetrahydrofolate dehydrogenase (NADP+ dependent) 2, methenyltetrahydrofolate cyclohydrolase)
- MTMR4 (myotubularin related protein 4)
- MYC (MYC proto-oncogene, bHLH transcription factor)
- NAT10 (N-acetyltransferase 10)
- NEAT1 (nuclear paraspeckle assembly transcript 1)
- NEIL3 (nei like DNA glycosylase 3)
- PAGR1 (PAXIP1 associated glutamate rich protein 1)
- PCK2 (phosphoenolpyruvate carboxykinase 2, mitochondrial)
- PCYOX1L (prenylcysteine oxidase 1 like)
- PEX2 (peroxisomal biogenesis factor 2)
- PLCD1 (phospholipase C delta 1)
- POLD4 (DNA polymerase delta 4, accessory subunit)
- PPAN (peter pan homolog)
- PSTPIP2 (proline-serine-threonine phosphatase interacting protein 2)
- PTPN6 (protein tyrosine phosphatase non-receptor type 6)
- PUM3 (pumilio RNA binding family member 3)
- RIOX2 (ribosomal oxygenase 2)
- RNF187 (ring finger protein 187)
- RRM2 (ribonucleotide reductase regulatory subunit M2)
- RRS1 (regulator of ribosome synthesis 1)
- RUNX1-IT1 (RUNX1 intronic transcript 1)
- SACS (sacsin molecular chaperone)
- SCAF8 (SR-related CTD associated factor 8)
- SLC25A32 (solute carrier family 25 member 32)
- SLC30A1 (solute carrier family 30 member 1)
- SLC38A2 (solute carrier family 38 member 2)
- SLC39A14 (solute carrier family 39 member 14)
- SLC3A2 (solute carrier family 3 member 2)
- SNRNP35 (small nuclear ribonucleoprotein U11/U12 subunit 35)
- SNX17 (sorting nexin 17)
- STARD7 (StAR related lipid transfer domain containing 7)
- TCIRG1 (T cell immune regulator 1, ATPase H+ transporting V0 subunit a3)
- TMEM158 (transmembrane protein 158)
- TNF (tumor necrosis factor)
- TNS3 (tensin 3)
- TOR1A (torsin family 1 member A)
- TRIB3 (tribbles pseudokinase 3)
- TRIM13 (tripartite motif containing 13)
- UBE2S (ubiquitin conjugating enzyme E2 S)
- UCP2 (uncoupling protein 2)
- UTP6 (UTP6 small subunit processome component)
- WDR5B (WD repeat domain 5B)
- XPOT (exportin for tRNA)
- ZDHHC4 (zDHHC palmitoyltransferase 4)
- ZNF267 (zinc finger protein 267)
- ZNF85 (zinc finger protein 85)
